Organism: Homo sapiens
Source: BioGRID ORCS
Library: Avana (CRISPRn, knockout, Cas9)
Format: Pool, negative selection
Genes scored: 17670
Analysis: CERES
Hit criterion: Score.2 (FDR) < 0.05
Study: Meyers RM (2017), PMID 29083409

Hits (1804):
TBC1D3C, DBR1, MYC, PSMB3, CDC45, CDCA8, RPL12, RPS20, SF3A1, BUB3, RPL27, PSMA1, PSMD7, ESPL1, COPB1, EEF2, TBC1D3H, EIF2S1, YRDC, PSMB4, RUVBL1, RAN, SNRPE, POLR2L, LSM2,
SS18L2, KPNB1, RNPC3, WEE1, PRPF19, PSMA6, VPS25, ATP6V1B2, GINS2, POLE2, ANAPC11, POLR3A, SARS1, POLR1C, PSMD14, DNAJC17, SNRPD1, RPL8, RRM2, MAK16, MCM7, CLNS1A, NUF2, YKT6, PSMA3,
CCT3, SNRPA1, ARMC7, GINS1, GPN2, YARS1, SRSF2, RPL37, COPA, SF3B4, ANKLE2, RACK1, POLD3, XRCC6, AARS1, SNAPC1, RPS12, DTL, TRNT1, CHMP6, SBDS, ATP6V0C, MCM5, VCP, PDRG1,
DTYMK, WDR82, CIAO3, CDC27, COPS6, ERH, POLR3K, CDC123, ETF1, TRRAP, FARSB, NUP43, PUF60, TARS1, GPN1, RSL24D1, TXNL4A, SAP30BP, PCNA, TUBGCP2, LUC7L3, DHX8, ATP6V1A, PSMA2, RPL4,
EIF4A1, OSGEP, POLR2B, AIRIM, FAU, NCAPG, CDK1, RBM22, RPA1, NCBP2, POLR3H, UBTF, MASTL, SNW1, SUPT6H, TMED7, GTF2B, TSR1, ATP2A2, DDX49, BUD23, PRPF8, CENPK, WDR43, SNRPD2,
TRMT112, RPN1, PSMA5, POLR2I, ANAPC2, PDCD11, RRM1, BIRC5, POLR1A, RPS11, COPB2, INTS11, SNRPF, HNRNPK, RPS29, CDC7, EIF3A, RPP21, DHX37, TRAPPC3, SNRPB, SRSF3, CCT4, U2AF1, GGPS1,
HSPA9, PMPCA, SMU1, GTF2E1, RPLP2, DONSON, SRSF7, POLR2A, NUS1, RBM8A, CDC20, ORC6, UBL5, RPL18, NUDT21, CDK7, NIP7, CNOT3, BUD31, EIF3CL, POLR2J, SLC39A7, RFC2, PHF5A, RPS6,
TAF6, RPL3, CPSF1, NEDD8, DYNLRB1, XPO1, XAB2, DNAJC9, PSMD4, SMC2, UTP15, MMS22L, CLTC, ACTL6A, POLR3B, ISCU, NUP93, CHAF1B, NELFB, SF3B5, NOL10, KIF11, PAFAH1B1, DDX41, LRR1,
SNRNP35, PMF1, ZBTB11, MTBP, RPL9, RPA2, THOC5, COPG1, DDB1, RPL36, RPL24, PFDN2, SCAP, KIF23, SUPT5H, CDC23, U2AF2, RNGTT, CTCF, HAUS1, POP5, SOD1, GUK1, NARS1, CPSF4,
KARS1, SUPV3L1, SRP54, MTREX, RCC1, TINF2, BRF2, MED11, MVK, NACA, PSMA4, RPL10A, RPL11, BUB1B, LTO1, CDC16, MED10, MIS18A, DHDDS, TAF1C, MED30, PRIM1, CKAP5, RPAIN, SF3B3,
SNRNP25, WDR18, RPS16, PCBP1, GEMIN5, CDC5L, UTP4, UTP20, EIF3B, MIS18BP1, CENPW, YARS2, POLR2C, RPS17, DDX42, URB1, SYS1, PPWD1, SF1, SNRNP200, RFC3, SPOUT1, NOP56, FBL, TOMM22,
SRSF11, WNK1, MTOR, SDE2, NEDD1, SF3A2, HSPD1, PELP1, POLR2E, MED8, WDR75, DYNC1H1, PSMC6, CAPZB, RUVBL2, PSMC3, SNRPG, GTPBP4, CHAF1A, RPS18, SNRNP70, ECD, ELL, DHPS, EIF5A,
EXOSC6, ARCN1, RPL23, TONSL, XRN2, TBCB, ALG2, BMS1, SNAPC2, SPC24, RPS24, EIF3I, POLA2, PSMB6, CHMP2A, ATP6V0B, HSPE1, UBE2N, MOCS3, ATP6V1F, SPC25, SEC13, PRELID1, DAD1, BCLAF1,
HNRNPC, CRCP, PSMG4, HNRNPU, RAD9A, PDCD2, INTS1, PSMD13, MARS1, SYF2, CCNA2, TOP2A, FMC1-LUC7L2, PI4KA, CIAO1, ZPR1, QARS1, INTS6, RACGAP1, PSMA7, UPF1, POLE, RPS25, DPAGT1, NFS1,
CDT1, NUP133, DDX56, PLA2G10, NDOR1, PRPF4, PMPCB, CSE1L, RPAP1, NDC80, PPP1R10, OR4F4, MDN1, CPSF2, ZNHIT2, WDR55, NOP10, RAD21, GTF2A1, SRBD1, RPSA, NCAPG2, RPA3, RPL37A, NCBP1,
SLU7, RRS1, NIFK, NFYB, NRDE2, NLE1, NVL, RPL7, DDX54, PRPF31, RTTN, PCBP2, DNM2, ALG11, ARIH1, SMC4, CSNK2B, ALDOA, RRP7A, DUT, TOMM40, ZMAT2, TOP3A, CENPN, BRF1,
KIN, CHD4, RPL14, MNAT1, WBP11, ACTR2, RPS15A, COPS5, PABPN1, MRPL21, THAP1, NAA50, LSM7, TTI1, SF3A3, RPL5, TUBG1, H3C15, MAD2L2, KRI1, SMC3, SF3B1, SAE1, TRAPPC8, PSMD6,
COPZ1, SNAPC5, PSMB2, NOP14, ZNF407, RPL23A, ELP3, UBE2M, PAK1IP1, GSPT1, DCTN5, ECT2, PSMC5, AURKB, CDK4, CENATAC, POLR2H, RPL31, MED22, INCENP, WDR5, CCNH, FCF1, BYSL, EIF1AD,
GNL2, MAT2A, CIAO2B, HEATR1, TRIAP1, IRS2, MED4, MCM2, PWP2, EIF2B3, IMP3, SNIP1, TARDBP, SNRNP27, PLK1, PRMT1, GRPEL1, GAPDH, DDX47, UBA2, RBM39, CTDP1, PSMD1, DDX55, TPX2,
DDX27, RPL17, GPN3, BORA, RAE1, COPS4, RPS9, PCID2, METTL16, NAA15, WDR74, VPS13D, HARS1, NMD3, YJU2, BCL2L1, PPP6C, KAT8, WARS1, RPS2, TCP1, DHX15, RIOK1, DBF4, RPLP0,
EIF5, RPS3A, TANGO6, TNPO3, CRNKL1, INTS4, BRIX1, NOP16, UBR4, CCT2, TTC1, THOC7, TXN, CDK9, NSF, GINS3, COPE, KRABD5, RGPD6, VPS41, RABGGTB, NUP85, SMG1, POLR2D, ACTR6,
CDC6, EIF3G, TUBGCP3, NAPA, WDR12, GTF2A2, MMS19, SEC61A1, RPL27A, SNRPC, NOL9, RPL32, WDR77, TIMELESS, ABCE1, INTS3, POLR3F, LSM8, EEF1B2, NSA2, PRPF38B, EIF4G1, VMA22, SEH1L, RPL7A,
CWC22, PCF11, RPL19, SNAP23, AAMP, RPS8, PELO, CYC1, POLD1, RPP40, SON, PFN1, PDAP1, EIF3M, SETD1A, SART3, COX7C, ELOB, ELP6, ILF2, NCAPD3, XRCC3, RABGGTA, PRPF6, ELP5,
RPS3, RPS19, PPP1R8, KTI12, EXOSC10, LETM1, THOC3, NOC3L, SMN2, WDHD1, PFDN6, YJU2B, CHEK1, IPO11, TUBGCP4, PLK4, MARS2, ATP1A1, RBM25, ARL2, CHERP, FBXO5, UFD1, RRP12, RMP64,
PTPA, CARS1, SCFD1, EEF1A1, TMA16, EXOSC3, SMNDC1, SSRP1, ACTR8, LYRM4, ANAPC4, SSU72, SCD, PABPC1, NAE1, SMG5, CCT8, NHLRC2, ALG1, PES1, ELP1, TICAM2, AHCTF1, SNRPD3, SNU13,
CRKL, RBBP8, PAM16, NOC4L, RBM48, C19orf53, ESS2, RPL26, CMTR1, UFM1, POLR1B, PTBP1, EIF3H, TRAPPC11, DNAJC8, RPS28, PPIL2, ZBTB7A, TRAPPC1, TTI2, SEM1, NOL6, SF3B2, URM1, POLR2F,
BRD4, INTS7, VARS1, IMP4, DYNC1I2, MCM4, GNB1L, TTC27, DCTN6, ILF3, IPO13, NOTCH2NLA, PSMD3, MFAP1, DARS1, MRPS23, GOSR2, AFG2B, EIF4A3, DDX18, PLRG1, TAF5, RPF1, NCAPH2, GMPPB,
TTK, FNTB, TLN1, HLA-C, CPSF6, BOP1, EXOC4, USP5, ATP6V1G1, TRAPPC4, PSMD2, MRPL34, MRPL33, DMAP1, MED17, NUP214, PHB1, POLR3E, ERCC2, ZMAT5, SASS6, SNAPC3, ISY1, POLR1E, POLR2G,
PTPN23, PRPF38A, PRC1, COPS3, NAA20, DDX51, EIF3D, ATP6V1E1, RNPS1, RSL1D1, RPS15, BUD13, TIMM10, COPS8, ARF4, NRBP1, POLR2K, VPS28, SAP18, MPHOSPH10, MRPL12, MRPL41, RPS27A, NMT1, GBF1,
MRPS21, ANKRD20A2P, STX18, MAD2L1, PPIE, POLD2, KANSL3, INTS9, SETDB1, SNF8, SKP2, RPS21, CDIPT, NUTF2, GTF2H4, GSTT2B, RBM17, SUMO2, EXOSC8, YAE1, EIF4E, CFAP298, PPIL4, CTPS1, SDHD,
EIF2B2, HYOU1, ATP5F1B, AQP7, RRN3, NUDC, CHMP5, UTP3, GMPS, MRPL27, NOP58, EXOSC5, IFITM3, SATB2, IARS1, SMG6, DSN1, CDCA5, GTF3A, RNMT, MRPS5, NAT10, UPF2, EEF1G, SUGP1,
RPL35, CHORDC1, NCAPD2, LONP1, MEPCE, PPA1, RPS23, SNUPN, MRPL49, RFC5, UTP18, SGO1, TIMM44, NDUFS5, RPN2, CDK11A, RPL13, SLC39A10, LSG1, IK, AFG3L2, CCT5, STX5, PSMD12, XRCC5,
NOP2, NELFA, SINHCAF, USP36, GARS1, CCDC86, SF3B6, TICRR, PPP4C, SRSF10, CTNNBL1, EXOC8, TAF7, TOMM20, SENP6, EPRS1, BCAR1, FEN1, RTCB, RPS13, CDC42, GGTLC2, CDC73, RPL18A, RPL6,
CUL1, RBM42, EBNA1BP2, CCNK, XPO5, ISG20L2, ATP5F1D, THOC1, MRPL35, HNRNPM, WDR7, CFLAR, TIPIN, RPL7L1, RBM14, ST20-MTHFS, FIP1L1, CIAPIN1, PKMYT1, MRPL4, NXF1, PSMB5, EIF3E, CINP, NCAPH,
DENR, RAB10, NUP88, BDP1, SBNO1, MTPAP, NPLOC4, IPO7, SLC7A6OS, MRPL36, SYMPK, PPAN, RCL1, SGF29, CSTF1, EXOSC2, HMGB1, USP7, CLSPN, RAC1, SUPT16H, RANGAP1, RBM33, HMGCS1, PSMC2,
SRP72, CEP43, CPSF3, RBM28, PPP1R15B, EFL1, TBCD, POLR1H, URI1, HAUS5, TUT1, UBE2I, MVD, COG3, SKP1, ANAPC1, RFT1, IFITM2, EP400, ZNF816-ZNF321P, NDUFB6, EWSR1, CENPA, ZNF492, EIF2B1,
AURKA, MRGBP, FAM133B, ACIN1, ATF4, DDX24, INTS5, LINC03124, MRTO4, PNPT1, PSMB1, OR11H1, LCE1C, TOPBP1, ATP6V1C1, MBTPS1, RBM19, PSMG3, ELAC2, SFPQ, PREB, INS, GTF2E2, UTP11, RPF2,
SPDL1, ZNG1B, CENPT, ZNF830, KRR1, DDX10, BCS1L, SOD2, PSMB7, ATP6V1H, NCKAP1, PRELID3B, RPS7, TBL3, CDH1, SRP9, RMI1, PSMD11, PRMT5, HNRNPCL1, RPTOR, MYBL2, ATP5F1C, HINFP, RPS5,
STRIP1, MCM3AP, GTF3C1, ALYREF, TRAPPC5, CCNB1, MRPS16, DDX11, ZNF687, MED18, URB2, HYPK, MRPS24, MLST8, CDAN1, RBAK-RBAKDN, NOB1, ISCA2, KRTAP4-2, GEMIN4, SPATA31A6, GPS1, MRPL39, HNRNPL, PRPF3,
METTL3, NUP205, KCMF1, DHFR, RTF2, DDX21, TAMM41, MYBBP1A, WDR46, KMT2D, VHL, TUBB, COX17, NDUFAB1, EXOSC4, PSMG2, MRPS6, EFTUD2, WDR3, ESF1, UBE2L3, KRTAP5-7, TARS2, BRAT1, CAP1,
GALP, ZNF468, NDUFA2, YEATS4, EIF1, USP39, TERF2, TSEN54, MRPS11, SEC16A, H2BC11, ZNG1C, LRPPRC, USF2, DR1, SPDYE2, NOC2L, SP2, CLP1, NUP107, MRPS27, TPRKB, CYCS, JAZF1, RPL38,
CWF19L2, ZC3H8, RPL15, SRP14, MCMBP, AQR, TBCC, RRP15, TADA3, ARGLU1, PNO1, TRPM7, YY1, MRPL38, KRAS, DDX23, MTRNR2L8, USP10, RPS14, CHCHD4, RPP14, FOXD4, EXOSC7, NFYC, LAMTOR4,
CCND2, MED6, CDK2, CCT6A, UBAP1, AP2M1, CDC37, ATP5MF, CXXC1, AFG2A, MAU2, WDR73, POLR1F, PPP2CA, NHP2, RBMXL1, SHQ1, EMC7, TFAM, CTNNB1, LSM12, WDR70, ATL2, RFC4, EARS2,
MRPS34, MRPL14, EIF4G2, SEC63, MRPL45, EEF2KMT, NUP98, RPLP1, AATF, PGD, FNTA, SFSWAP, TERF1, TEDC1, PC, SURF6, SART1, NSMCE3, PRKRA, CNIH4, ANAPC5, SRSF1, TMEM258, EP300, ROMO1,
PRPF40A, WTAP, PNKP, NDUFA11, NOM1, RARS2, MRPS22, PSMG1, ZNF236, ZMYND8, GTF3C2, SRP68, CNN2, ABCF1, GEMIN6, RPS27, SEC61G, RPL41, RAD51, VMP1, VARS2, LENG8, LSM4, HDAC3, ARGFX,
INTS13, MRPS7, EIF2B5, SRRM1, CCND1, ICE1, RPL30, TUBGCP5, ABHD11, COG2, POTEG, OR4K1, MRPL15, TNNT2, PPP1R2, NOP9, KLC2, GFER, H2BC13, ANAPC13, GINS4, CHMP4B, MED7, OR4N2, U2SURP,
MRPL53, RPP30, SRP19, FAM86B1, TBCA, TIMM23, TULP1, FDXR, LSM6, ZNF574, ZC3H18, NPM1, TAF8, ZBTB17, CSTF3, ATP6V1D, SAMD4B, TADA1, BANF1, AKIRIN2, METAP2, PSMC1, METTL14, POU5F1B, TSPYL5,
SRFBP1, VEZT, PIK3C3, DHX36, MYH9, UQCC1, SEPHS2, UQCRH, ATRIP, DOHH, GTF2H2C, GABPA, GLE1, LSM3, EDC4, KIF18A, MRPS35, HECTD1, MED28, MRPS26, RAB11A, NUP155, BRCA2, UBE2Z, NR2C2AP,
DDX59, LARS2, NF1, COX10, ZNF676, DNAAF10, DHX33, USP37, RPAP2, NBPF3, CEP131, SPCS2, DRG1, TEN1, ADSL, RICTOR, RPL34, UQCRFS1, STON1-GTF2A1L, GCN1, TFRC, DPH6, ATP5PB, EED, CMPK1,
GRB2, WDR24, BANP, ATR, VPS33A, MEAF6, OPA1, TTC4, NDUFS2, ZNF335, NUDT4, RIOK2, MRPL32, ALG14, ADAT2, STARD7, TPT1, BUB1, FARS2, SPTLC1, PAXBP1, PEDS1-UBE2V1, GOLGA8K, OSTC, MRPS31,
IARS2, PPP1CA, SRRM2, ACTR10, PHAX, TFB2M, UBE4B, ZNHIT3, RREB1, YWHAZ, HAUS6, HSPA5, MRPL16, RANBP2, ATP5ME, HARS2, EIF2B4, ORC3, GTF2F2, ATP5PF, ACTB, VMA12, NDUFB4, TSEN2, MRPL1,
SEC61B, TMED2, DET1, UBA3, DDX1, NUCLEOLIN, RNF4, MCM6, NDUFB8, PAF1, HSCB, LPA, ZBTB7B, NUP62, RPS19BP1, JMJD6, NPB, MARK2, DNAJC11, PRORP, NRF1, VIRMA, FOXM1, TUBGCP6, EXOC3,
MRPL10, PGS1, COX6C, ARPC4, HAUS4, PTAR1, SOX9, HEMK2, CCNL1, XRCC2, ANKRD36, ZNF559, SRSF6, DDOST, RBBP5, CHCHD1, TFIP11, SRCAP, SACM1L, AP2S1, SPRTN, DHX9, SRPRA, DPH3, EXOC7,
DRAP1, NFRKB, PYM1, SNRNP48, EMC3, PSME1, OIP5, HNF1A, RRP1, EPOP, CACTIN, NUDCD3, PKM, INO80, AHCYL1, PTCD3, EXOSC9, SLC25A10, THG1L, SLC25A3, DHX16, COASY, RSRC2, PPP1R12A, ELP2,
RBM38, UBR5, FDPS, ZBTB35, RAD17, CSNK1A1, EXOC5, USP8, MRPL13, TXNL4B, ORC1, NPEPPS, RNF168, FARSA, DCLRE1B, BRD8, RTRAF, FAM25G, CEP192, CDC40, INTS15, MED21, KLF16, STRAP, KANSL2,
MRPL57, CRIPTO, EMC1, RHOQ, DDX20, BRPF1, SKA3, SIN3A, DIAPH1, DOT1L, PWP1, ZNF253, FAM32A, COPS2, PPIA, RNF40, RBBP4, NUBP2, PPP2R1A, CNOT2, TELO2, RAD51D, NPIPA1, BARD1, DNM1L,
ILK, 729574, INTS14, NUMA1, FLII, MST1, RASD2, RHEB, PHB2, CCDC59, ORC4, UQCRC2, RUMY2, SDHC, ALG1L1P, PPP1R7, CTU2, TTC7A, SARS2, PCNX2, PTK2, LSM5, REV3L, HMGCR, PTCD1,
NELFCD, UBA5, VCPIP1, AHCY, NPAT, PIGH, DNTTIP2, SREBF1, UBA52, TRMT5, SUGT1, UCHL5, FRG2, GRWD1, CEBPZ, GNL3, GTF3C4, TPR, H2BC26, TWNK, NOPCHAP1, DDX6, WDR1, GTF3C5, TYW1B,
DDRGK1, TAF1A, TM9SF2, MRPS18B, ZNF629, IPO9, EFR3A, NUP54, HJURP, CHMP1A, AP1G2, ATP5F1E, RAB7A, HAMP, ANAPC15, CWC25, GFM1, CLCC1, SDHB, KATNB1, POLR3D, COX5B, TFDP1, CNOT9, NBAS,
HSPA14, NDUFA5, MED26, CA7, LRRC37B, DNAJA1, PPARGC1B, OR1E2, OR5K2, TSC22D2, PPME1, UBFD1, TRAIP, DHODH, SLC39A5, DPH2, VPS51, TEX10, HSD17B12, SUDS3, TADA2B, NOL7, UBC, GET3, DCTN2,
UBE2H, YPEL5, KIF14, GIGYF1, NFKBIE, PPP2R3C, C8orf33, NASP, PHF12, VWA8, KLF5, HUS1, NAA35, SLC7A5, C9orf78, SMARCB1, SRRT, EXOSC1, EIF3F, ZNF705A, MRPL43, KRT8, ZW10, RPE, RPL29,
BET1, PEX1, NEMF, UTP23, LTV1, SLC1A5, RTEL1, RPAP3, VPS18, NUP35, AGAP5, LENG1, KRT17, PSMC4, SPCS3, TAF2, ELOC, TAF13, SIGLEC14, MRPS25, TAF1B, WDR48, TUBB8, EEF1E1, TRA2B,
EIF4EBP1, UTP25, CARS2, MEN1, PPP4R2, MRPS10, PDPK1, NDC1, H2AC4, PPIL1, CRIPT, TMEM127, NDUFA10, CENPE, STXBP3, MTA2, CDC25B, KCTD10, SDHA, RCOR1, NOP53, DDX5, SDAD1, GAR1, GRSF1,
CUL2, TAF6L, METTL1, ELOA3BP, ZNF207, POP1, MSTO1, EIF3L, FMO1, SNAPC4, COA7, DDX28, NFYA, MAX, CCT7, DNAJA3, ACO2, PRKAR2A, CCDC174, RPL28, ACLY, DIDO1, DAP3, BRK1, UMPS,
OR2T29, TRIP13, EIF2S2, DUSP16, PSMD8, NUCB1, RARS1, ZNF217, GTF2H1, ASPM, OTOP1, GABPB1, NPIPB5, EXOC1, POLG2, ATP2B1, PET117, LARS1, UQCC2, TPI1, PRAMEF5, VPS26A, ASH1L, HMGN2, RXRA,
PPP1R14B, GLMN, BORCS5, CREBBP, PCDHA13, SSBP1, NDUFAF8, FOXN4, ZFC3H1, ARFRP1, CDX2, TUBA1C, RAB4A, NDUFA9, NUDT22, ZBTB39, GRIN2D, ING3, TRNP1, OGFR, POP7, RBM15, RTF1, WAC, ARHGEF7,
ABT1, PRRC2A, AARS2, RFC1, NAA25, MYO1H, COX5A, RNF20, METTL17, RAD1, CFDP1, H2AZ1, TAF1D, PPP1R11, PIK3CA, MYB, UBE2D3, MTRF1L, FASTKD5, NSRP1, TIMM13, TSFM, MRPL3, VPS37A, HAUS3,
AAAS, FOXD4L6, MIS12, REV1, TSG101, RBBP6, BNIP1, UNC50, CHTF8, NUP160, CTDSP2, H3C13, DENND4A, AGBL4, TIMM9, MRPL18, RITA1, SHOC2, MINDY2, IGF2BP2, DIMT1, NDUFA8, RABIF, ACTR5, SIAH1,
KCND3, ZC3H4, ADRM1, TP53RK, CENPP, ZNHIT6, PI4KB, NSL1, AMD1, COP1, SSBP3, NDUFB2, TMSB10, YEATS2, PARS2, SMAD7, NDUFA6, DDX19A, PPA2, ARPC3, SERINC4, OLFML3, POLR3C, TADA2A, COG4,
H2BC6, RPUSD4, HSP90B1, COG1, UQCRQ, YJEFN3, TRIM14, TUFM, ITGB7, NCOA6, KRTAP10-1, MOG, VRK1, DFFB, RAB6A, TUBE1, SRPRB, MRPL2, TMEM240, JKAMP, CEACAM6, TUSC2, MARCKS, GOLGA6L1, SLC35B1,
TTC14, CUL3, PDCD7, TCOF1, NDUFAF7, ENO1, NDUFB5, MIGA2, KDM2A, DYNLL1, HRAS, ACTR1A, COG7, LAMTOR2, RASL10A, MED19, CIT, KDM8, TMED9, CS, CHLSN, THAP12, EXOC2, DPM2, TOX4,
ESRRA, CTDNEP1, NDUFB7, DLX3, OGFOD1, FBXO11, CENPH, MIB1, ANKRD49, DGCR8, DOLK, MRPL55, FURIN, SPDYC, MKRN1, PFAS, BOD1L1, FERMT1, H2AX, SPSB1, KBTBD2, HNRNPA0, WAPL, MRPL24, RNF14,
COCH, TAF10, NEUROG3, PPRC1

Screen: Cell-essential genes in LS1034
To identify gene hits at an FDR < 0.05, ORCS estimated FDRs for the CERES Avana dataset using customized gold-standard positive and negative sets of genes. The custom positive set included genes essential in at least 90% of cell lines in both the CERES Avana dataset (PMID:29083409) and the 10 lines included in Bertomeu et al. (PMID:29038160). The custom negative set included genes essential in zero cell lines from one of the two datasets and in <=10% of the other dataset.
Cells: LS1034 (Cecum Cancer Cell Line)
Setup: Timecourse, 21 Days
Phenotype: cell proliferation
